# BRD-A58767537_afatinib_BT20_24_h_0.04_um

Organism: Homo sapiens
Source: Harmonizome dataset LINCS L1000 CMAP Signatures of Differentially Expressed Genes for Small Molecules
Set type: small molecule perturbation
Association: gene-small molecule associations by differential expression of gene following small molecule perturbation
Measurement: gene expression by L1000 assay

Increased expression (48):
- FOXO4 (forkhead box O4)
- VTCN1 (V-set domain containing T cell activation inhibitor 1)
- ARHGEF40 (Rho guanine nucleotide exchange factor 40)
- KRT15 (keratin 15)
- NEU1 (neuraminidase 1)
- MERTK (MER proto-oncogene, tyrosine kinase)
- UCP2 (uncoupling protein 2)
- WIPI1 (WD repeat domain, phosphoinositide interacting 1)
- GBP2 (guanylate binding protein 2)
- EPB41L1 (erythrocyte membrane protein band 4.1 like 1)
- HMGN3 (high mobility group nucleosomal binding domain 3)
- SCPEP1 (serine carboxypeptidase 1)
- ABHD4 (abhydrolase domain containing 4, N-acyl phospholipase B)
- CYP4B1 (cytochrome P450 family 4 subfamily B member 1)
- COMP (cartilage oligomeric matrix protein)
- MSL1 (MSL complex subunit 1)
- RARRES1 (retinoic acid receptor responder 1)
- CFB (complement factor B)
- CCDC69 (coiled-coil domain containing 69)
- CP (ceruloplasmin)
- TSC22D3 (TSC22 domain family member 3)
- PEX11A (peroxisomal biogenesis factor 11 alpha)
- PECR (peroxisomal trans-2-enoyl-CoA reductase)
- DAPK1 (death associated protein kinase 1)
- BST2 (bone marrow stromal cell antigen 2)
- MTMR11 (myotubularin related protein 11)
- EPHX1 (epoxide hydrolase 1)
- PDZD2 (PDZ domain containing 2)
- PRKAR2B (protein kinase cAMP-dependent type II regulatory subunit beta)
- LTF (lactotransferrin)
- KDM3A (lysine demethylase 3A)
- GLUL (glutamate-ammonia ligase)
- HLA-DQA1 (major histocompatibility complex, class II, DQ alpha 1)
- ALDH2 (aldehyde dehydrogenase 2 family member)
- GAS1 (growth arrest specific 1)
- YPEL5 (yippee like 5)
- ADD3 (adducin 3)
- KRCC1 (lysine rich coiled-coil 1)
- SELENBP1 (selenium binding protein 1)
- GABRP (gamma-aminobutyric acid type A receptor subunit pi)
- TNFSF10 (TNF superfamily member 10)
- PPBP (pro-platelet basic protein)
- MIR22HG (MIR22 host gene)
- ATP1B1 (ATPase Na+/K+ transporting subunit beta 1)
- PAN2 (poly(A) specific ribonuclease subunit PAN2)
- ARPC1B (actin related protein 2/3 complex subunit 1B)
- TRAK2 (trafficking kinesin protein 2)
- HMOX1 (heme oxygenase 1)

Decreased expression (47):
1060P11.3, ABL1, ADGRG6, AK4, ARHGAP29, AXL, CAMK2N1, CAV1, CAV2, CCND1, CD44, CLTB, CTNNAL1, CXCL1, CYBRD1, DCLK1, DEFB1, DKK1, EEF1A2, EGR1, EIF5A, ENO1, ENPP2, EREG, FGF13,
FOSL1, GADD45A, GEM, HHEX, HOPX, IER3, ITGA6, LAPTM4B, MGLL, NT5E, PHLDA2, PPIF, PRDX4, QDPR, S100A2, SLC43A3, SORD, SPINK2, TGFA, TUBB2A, TXN, TYMS
